FAAH2
Homo sapiens, Harmonizome dataset LINCS L1000 CMAP CRISPR Knockout Consensus Signatures

fatty acid amide hydrolase 2. This gene encodes a fatty acid amide hydrolase that shares a conserved protein motif with the amidase signature family of enzymes. The encoded enzyme is able to catalyze the hydrolysis of a broad range of bioactive lipids, including those from the three main classes of fatty acid amides; N-acylethanolamines, fatty acid primary amides and N-acyl amino acids. This enzyme has a preference for monounsaturated acyl chains as a substrate.[provided by RefSeq, Sep 2009] (NCBI Entrez Gene Database, 158584)

Link: https://ncbi.nlm.nih.gov/gene/158584
Set type: gene perturbation
Association: gene-gene associations by differential expression of gene A following perturbation of gene B
Measurement: gene expression by L1000 assay

Increased expression (249):
MYBPC1, ACTA1, CASP10, GPX3, ALDH2, MYL1, S100P, CKM, ACTC1, AKR1B10, TTN, CASP2, COQ8A, CSGALNACT1, KLHL41, CRYAB, HHEX, SLN, IKBKE, MYL2, ACOT9, NUSAP1, TPM3, TNNI2, CFD,
ICAM2, MEF2C, RRAGD, KYNU, NUTF2, TNNC2, MYH2, IRS1, ANXA3, CSRP3, HSPB7, HEBP2, EEF1A2, NTS, CCN2, RTN2, EIF1AY, DUOX2, CAV2, ARMCX3, STAB1, MAGEA3, COL11A1, TM4SF1, BGN,
STC2, ASNS, CXCL5, CAV1, KRT14, TNNC1, HNRNPL, TFF1, ID1, POLR1D, POU2AF1, PGGHG, ELN, CCDC85B, TNNI1, AMOTL2, NNMT, MB, NPY1R, LSM5, LBH, FIS1, MYL11, FXR1, MYOT,
FHIT, DES, NAMPT, KCNJ16, TCN1, ARMCX2, RGCC, SMPX, AZGP1, EIF2S3, MAN2A1, TNNT1, RYR1, TALDO1, GPX2, MUC5AC, H1-0, OLFML2B, MYBPC2, PDE4DIP, PHYH, VWF, MRPS30, TBC1D4, TCAP,
PCNA, MYOZ2, RPS4Y1, MYOM1, G0S2, CHAC1, ITGA6, MNAT1, MYL4, SIK1, KDM5D, TG, PLIN1, ENO3, DLK1, PXDN, APRT, GNA11, VNN1, FGA, PDLIM5, ATP2A1, ORM1, KRT13, ANKRD11,
GOLGA8A, PKIA, PCLAF, CKMT2, RPS17, LDB3, PBXIP1, COL5A1, FDX1, LY6D, PTP4A3, RNASE3, SERPINB3, MZB1, NTRK2, PYGM, TSPO, DDX3Y, ANKRD1, SULT1C2, ALOX5, SPRR3, KRT17, PFDN4, SYNPO2L,
GINS4, TAGLN, TFF2, TMEM106B, SRC, KRT15, TESC, TST, CASQ2, PHLDA1, SMCO4, EGFL7, TIMM9, TNNT3, ID3, PODXL, MYOZ1, KRT16, FGG, ASPN, CCNA2, MAD2L1, HSPA1A, NR0B1, MT1X,
SERPINB5, LPAR6, SCD5, RFC5, CHP1, CASQ1, NOTCH3, FABP4, TRDN, ALCAM, APOB, ZBTB16, EPHA2, MRPS16, NID2, IGSF1, KLHL21, CHMP4A, NPM3, ENPP1, FPGS, SAMD4A, BBLN, POU5F1B, LY96,
IGFBP1, CD38, FGB, NRCAM, HSPG2, PRIM1, TRIP6, TMEM243, PLVAP, TACC1, H2AC6, GARRE1, RPS27L, TBC1D15, TMEM135, MYH7, EPS8L2, MYL3, NDUFV2, KDSR, ARMCX6, PIM2, LCN2, KAT6B, NDN,
TNFAIP8, MRPL57, MSRB2, BTG1, THBS4, TCF4, SOD2, RAB31, BEX4, MSMB, PIK3CB, GNL3L, MXRA7, ZNF430, SLC6A14, CCT6A, JAG1, SLC7A5, TRIM29, BIN1, KIF2C, KRT81, AKR1B1, SERPINB9

Decreased expression (250):
CXCL14, ABCA8, TMEM176B, GPM6B, NVL, SLC39A8, SCGB2A1, SERPINE2, DDX11, CAMK2N1, SPON1, SLC4A4, MAOB, SYBU, EHF, GNAS, IGFBP2, CRABP2, SORL1, KCTD12, TMC5, SYT1, SLC26A2, ADAM28, CNR1,
DPYD, STK10, ALDH1A3, SST, MEN1, REEP1, UGT2B17, DEGS1, HOPX, COL4A5, CCL5, CCP110, STMN2, CXADR, NHS, SFTPC, CX3CR1, TCIM, ACSL5, SERPINF1, EMX2, NR2F1, PRAME, ECI2, HSPA2,
SCGB1D2, SERPINA5, EMP2, ASRGL1, SLC20A1, MOXD1, GDE1, CTSC, HOXB6, PLPPR4, PTCH1, SOSTDC1, LPCAT1, LCP1, PLEK, S100A4, LAMP3, CLEC2B, ADH1B, TMEM176A, HS2ST1, CTNNAL1, SCGB1A1, WLS, CASP7,
CTBP2, LAMP5, MLEC, AHR, PAPSS2, SYT17, SHROOM2, IFI27, NETO2, IFI44L, MAP7, SELENBP1, TOX3, B4GALT5, MECOM, PITPNC1, PDCD4, KHDRBS3, ATP1A1, MEOX2, ALDH7A1, CHN2, ZG16, HSD11B2, HLA-DRA,
CD8A, WASF1, PRSS8, CYP27B1, PLAAT4, PAK1, SLC44A4, LPAR1, IFIT1, WNT5A, DPP4, PCK1, AQP3, APLP2, TOX, RCAN2, NDP, AMACR, RTN1, CACNB3, ADH1C, NCALD, MUC1, GZMH, GATM,
IFIH1, TPH1, EXPH5, CANT1, PDZD2, GAS7, TCF21, ANO3, ENPP2, PPP2R2B, TGFBR2, SCGB2A2, PRKACB, TRPS1, TMEM100, ROBO1, CCL19, PRF1, PTGER4, EDNRA, PDGFRA, FNBP1, SMC1A, GALNT6, PKP2,
HOXB7, TOP1, SLC15A2, COBLL1, TCTN1, ARHGEF3, SGPL1, TICAM1, ADAR, HOXD1, FLRT3, IFITM1, GPM6A, IFI16, SMARCA2, ITPRID2, CA12, HOXC10, ZNF395, PLEKHF2, FABP1, FBXO28, UNC13B, RNF130, ZNF83,
TSC22D1, TGFBR3, ADAMTS1, STK17A, SRPX, DNAJA3, SCNN1A, CFB, F12, GLO1, WFDC2, ERAP2, IQCK, GTF2H2B, GRAMD1C, TUBB2B, ZFP36L2, KLF3-AS1, SATB2, CSAD, LPXN, PCSK1, FEZ1, ABCA3, KLRK1,
P2RY14, CTNNA1, SLC34A2, BPHL, CNGA3, EDN3, SYT11, COLEC12, BICD1, WFDC1, SERPINB6, CCDC6, ARL6IP5, DACH1, MATCAP2, TWIST1, ESRP1, ATXN1, TUBB2A, MX1, LZTS3, TMX4, DNAJC12, IFITM3, DCN,
BCHE, SLC1A3, MS4A12, CYP2B6, LRRC19, CARMIL1, SERPINH1, HPGDS, SERPINA1, SFTPA2, LASP1, CST6, GRIA2, CPM, AQP8, DCBLD2, DCTN4, WIPF1, PAM, PTGIS, TDP1, ANK2, SLC6A1, DICER1, OSMR
